Sulbactam-671 mg/kg in Saline-Rat-Kidney-1d
Rattus norvegicus, Enrichr library DrugMatrix

Set type: genes differentially expressed in rat or human cells and tissues after a compound
Resource: https://ntp.niehs.nih.gov/drugmatrix/

Up-regulated or higher (358):
Aadat, Acaa2, Acadm, Acads, Acsl3, Acsm2, Actl6a, Actr10, Acy1, Adh1c, Ahcy, Akr1a1, Alad, Amacr, Amfr, Ankrd37, Ankrd46, Anxa1, Araf, Arl6ip5, Arpin, Asgr2, Aspa, Atg12, Atp5mc2,
Atp5mc3, Atp5pb, Atp6v0b, Atp6v1f, Baat, Babam2, Bach1, Bckdhb, Bdh2, Bola1, Bola3, Bpnt1, Brk1, Btf3, C10h5orf15, C18h18orf32, C1h11orf58, Calm2, Calml4, Camk2n1, Capn15, Ccdc12, Cd63, Cdhr5, Cdkn1c,
Ces1c, Chchd3, Chd1l, Chkb, Chpt1, Chst10, Churc1, Cisd1, Clcc1, Clns1a, Clta, Cltrn, Clybl, Cmbl, Cmpk1, Cnn3, Col4a5, Col6a3, Commd9, Comt, Cope, Cops4, Cox5a, Cox7b, Cryz,
Csrp1, Cstb, Ctsd, Ctsh, Cxcl16, Cycs, Cyp2e1, Dcn, Dcxr, Ddx27, Dnaja2, Dnajc15, Dnpep, Dph3, Dpp7, Dstn, Dusp3, Echdc2, Echs1, Eci3, Ednra, Eef1b2, Efr3a, Egf, Eif2s1,
Eif4a1, Eif4e, Eif4e2, Emc3, Enpep, Ephx2, Esd, Etfb, Ezr, Faap24, Fahd2a, Fbln5, Fbp1, Fcgrt, Fh, Fhl1, Fkbp5, Fmo3, Fuca1, Fxyd2, G0s2, Gal, Gamt, Gclc, Get4,
Glod5, Glrx3, Gnpnat1, Golga7, Gpx3, Gsta2, Gusb, Hadhb, Hand1, Hdac1, Hdac6, Herpud1, Hmga2, Hnmt, Hopx, Hpgd, Hpn, Hprt1, Hsd17b10, Hspa5, Hspa8, Hspe1, Ibsp, Irak2, Itpa,
Ivd, Ivns1abp, Jagn1, Kcnt1, Kiaa1191, Klf9, Klk1b3, Kmt2b, Krt7, Lactb2, Ldha, Lmbrd1, LOC100125365, Ltap1, Lyz2, Macroh2a1, Mag, Manf, Mat2b, Mcrip2, Mgat3, Mgat4b, Mgp, Mgst1, Mif,
Mpdu1, Mrpl11, Mrpl15, Mrpl32, Mrpl53, Mrps23, Mrps25, Mrps33, Mrps7, Msrb1, Nae1, Napa, Nat8f3, Naxe, Ncbp1, Ndufb7, Ndufb8, Ndufv2, Nedd8, Nit2, Nlgn2, Nme2, Nnt, Nop10, Nop53,
Nt5e, Ntmt1, Nubp1, Odc1, Os9, Ostf1, Pacc1, Pah, Papss1, Pbld1, Pcca, Pck1, Pcmtd2, Pcsk7, Pdcd2, Pdcd6ip, Pdia3, Pdzd11, Pfdn1, Pfdn5, Pigo, Plpbp, Plrg1, Polr2f, Pon2,
Pop5, Popdc2, Ppa1, Ppfia4, Ppil3, Ppp1cb, Ppp1cc, Ppp2ca, Psma4, Psma5, Psma6, Psmb3, Psmb7, Psmc1, Psmc2, Psmc5, Psmd12, Psmd4, Psmd5, Psme1, Ptgds, Pts, Rab11a, Rab17, Rab24,
Rab5if, Raly, Ran, Rbbp7, Rbis, Rbm39, Rbp1, Rcn3, Ren, Retsat, RGD1563521, Rhcg, Rhoc, Rida, Rilpl2, Rnaset2, Rnf7, Rpl10, Rpl10a, Rpl29, Rpl32, Rpl35a, Rpl39, Rpl6, Rps10,
Rps15, Rps17, Rps19, Rps3a, Rps6, Rpsa, Rtcb, Samm50, Sar1b, Sat2, Selenbp1, Selenof, Selenoh, Selenop, Selenow, Sephs2, Sert1, Slc13a2, Slc22a1, Slc25a10, Slc25a45, Slc37a4, Slc48a1, Slc4a4, Slc7a7,
Slc7a9, Smad5, Snn, Snrnp27, Snx5, Snx6, Sod1, Sparc, Spp2, Sptbn1, Stmn1, Sub1, Supv3l1, Swi5, Tacr1, Tbc1d10a, Tbce, Tfam, Tfg, Tgoln2, Thnsl2, Timm10, Timm21, Tm9sf2, Tmem141,
Tmem14c, Tmem150a, Tmem223, Tmem248, Tmem252, Tmem256, Tmt1a, Tns1, Tpp1, Tprkb, Trappc2l, Tst, Txn1, Txndc12, Txndc15, Uap1l1, Ugp2, Uqcrc2, Uqcrh, Urod, Use1, Usp2, Uxt, Vdac2, Vdr,
Vps25, Vps29, Vps51, Wdfy1, Ybx1, Ywhae, Zc3h15-ps3, Zfp354a

Down-regulated or lower (242):
Fasn Rpl23 Gnmt Cox14 Stmp1 Proc Gstt3 Atp1b3 Clic4 Cryab Fahd1 Gga3 Nap1l1 Csde1 Flna Rnf10 C1galt1c1 Plbd2 Rps8 Ldhb Ndufb10 Jun LOC690109 Dpp4 Rnasek
Cidea Zfp36l1 Ybx3 Suclg1 Inmt Pnrc1 Rraga RT1-Da Gnb1 Plaa Degs1 Dennd5a Mrfap1 Prodh2 Ucp1 Nit1 Prph Bzw1 Glul Acox1 Tmlhe Pnp Gc Rin2 Iah1
Ctdsp1 Tsc22d1 Sema6a Clcnka Lgals3bp Plcg1 Ccl6 Papola Pttg1ip Lrpap1 Cops9 Ndufa10l1 Atp6v1c1 Vegfa Coa5 Ca3 Ddc Rhog Slc38a2 Cdo1 Snw1 Pgap6 Ppp1r1a Osgin1 Ndufs7
Lrp2 Igfbp5 Mrpl27 Ppfibp1 Erp29 Gng13 Ube2z Pccb Hs1bp3 Fads3 Depp1 Zeb1 Lamp1 Slc25a30 Slc25a4 Ddit4l Arl8b Atp5f1a Abhd17c Tff3 Son Kcna2 Ndufs2 Psph Hmgn1
Tcea3 Eef1g Gstp1 Umod Cx3cl1 Dek Cisd3 Canx Fabp4 Slc17a5 Thada Calm3 Gars1 Akr7a3 Maf Sdhb Thap3 Bkgd Acly Trim28 Arf4 Prss8 Slc45a3 Mdh2 Pnpla2
Cd74 Wbp2 Pecr Septin4 Ca2 Tubb4b Etnk1 Ip6k1 Cth Slc22a12 Myadm Spp1 Ubqln4 Arid2 Plpp2 Tcp1 G6pc1 Psat1 Mvk Arl2bp Ptpn13 Decr1 Oser1 Ndufaf8 Rtl8a
Nudt16l1 Cldn3 Cnot2 Alas2 Gsta3 Acta2 Anapc5 Ezh1 Atp1b1 Sult1c2a Btg2 Acadvl Arhgdib Rpl21 Lypla2 Defb1 Fmo1 Ccdc47 Rps11 Dusp2 Hbs1l Folr1 Fos Chmp5 Anpep
Srsf5 Atp5f1c Pxmp4 S100a16 Rnf19a C5h1orf210 Anp32a Cfl1 Ptpro Spcs3 Atp5mc1 Hmgb1 Igsf11 Cxxc5 Tsen34 Marchf6 Plekhb2 Nr1h4 Nudt4 Manba Epcam Atp5f1d Tceal9 Ccni Fbxw11
Cox19 Dyrk2 Klc4 Ripk4 Prelid1 Idh3g LOC302085 Slc52a2 Ppp2cb Taldo1 Zfp36 Rnpep Cndp1 Rnf128 Cyp4a8 Map2k1 Pyroxd2 Tmed2 Papss2 Rab29 Ndrg1 Hao2 Acss2 Cideb Fth1
Ethe1 Slc29a3 Eif5 Hcfc1r1 Puf60 Trappc1 Acsl4 Ube2b RGD1561181 Papolb Txnip Xpo7 Aldh6a1 St3gal6 Cox7a2l Oplah Ptgfrn
